Organism: Homo sapiens
Source: Harmonizome dataset LINCS L1000 CMAP CRISPR Knockout Consensus Signatures
Set type: gene perturbation
Association: gene-gene associations by differential expression of gene A following perturbation of gene B
Measurement: gene expression by L1000 assay

Increased expression (250):
MMP1, CDCA4, SNAI2, SERPINA1, CLTB, LOX, STEAP1, HOXC6, CEL, NT5E, DCN, CXCL9, MMP11, NPY1R, PHTF2, AEBP1, CDC20, ANPEP, PLS3, LGALS2, SYNE3, GULP1, GCH1, CCNG2, PLXNC1,
PDGFRL, COL10A1, CTSK, MMP9, LUM, LRRC15, PHLDA2, COMP, COL6A3, PTGS2, TSPAN4, GPNMB, STK39, H1-2, TBC1D9, FST, FBLN1, NID2, NVL, THBS1, PCOLCE, MT2A, GREM1, ASPN, BANK1,
COL16A1, PTK2, COL5A2, CCL19, CCN2, COL3A1, WT1, THY1, AMDHD2, TCTA, CLEC2B, MIR22HG, SPON2, PIK3CA, IL1R1, RALB, SERPINF1, NUPR1, MOK, CYP27B1, CD22, THBS2, HS2ST1, GDF15, TCL1A,
CSTA, KRT16, PLXNB2, COL5A1, SLC39A14, ACVR1, SUGCT, PEG10, DBN1, ADM, SGK1, AHNAK, SH3BP4, MXRA8, SLC38A2, SNHG32, CITED2, EVA1B, C2, AKR7A2, LOXL1, TNFSF4, ARG2, CXCL14, CAPN1,
CRISPLD2, INHBA, COL6A2, GJA1, PLAU, STC1, VCAM1, LY96, TM7SF2, HSPA4, PIGP, EPYC, BGN, CILP, KIAA0930, NBL1, MXRA5, POSTN, LAMP5, GADD45A, EVI2A, SLC19A2, DSP, ODC1, SMPDL3A,
S100A14, NUSAP1, NCKAP1, ISYNA1, RGS4, PRDX4, SQSTM1, SERPINB2, SOCS1, AKR7A3, SERPINA5, CHN2, NHS, PTGER3, HOXB6, NDRG1, TWF1, KCNS3, HSD11B2, RHOD, SNAP29, CCNA2, PDCD10, MICAL2, RARRES2,
MAGEA3, CPE, BAMBI, CCN3, RCAN3, BICC1, P3H1, COL11A1, ECM2, PSMA5, SULT1C2, JUP, TIMM9, TSPAN7, CXCL13, HOXB2, DNAJA3, OSBPL3, SGCE, SARS1, GAA, P2RX5, DEFB1, LPAR1, OSR2,
BCAT2, COL1A2, PUDP, MDK, CD248, ADRA2A, LYZ, DSE, GSTM3, NPY, SMCO4, C5orf15, G0S2, GRP, TMEM176B, JAG1, LY86, GUCY1A1, ASNS, PMM1, GNAI1, MT1H, SHMT2, CHAC1, CCL20,
WARS1, MT1G, TWIST1, SCAND1, IRS1, KRT19, IPO13, ACAP2, STC2, COL1A1, HOXC10, TFRC, ARFIP1, ZWINT, TBPL1, TBC1D16, SHROOM2, MGMT, TUBB6, LOXL2, SVEP1, NDUFB5, RNF144A, CR2, ACOT7,
PDZRN3, CTSA, RHCG, CD180, CDH11, SECTM1, EEF1E1, RUVBL1, PDGFRB, ESRP2, IL1RN, ENPP1, CLGN, CLEC3B, NEAT1, SERPINI1, SLC3A2, PLEKHB2, TMBIM1, BACH1, PRKACB, COXFA4L2, CHN1, TES, S100A9

Decreased expression (250):
LTF, FABP7, GNAS, GPM6B, GPM6A, NEBL, AUTS2, OXA1L, SYNM, NES, PBX1, ABLIM1, ANXA3, RPS4Y1, CRYAB, MPPED2, FAM107A, PUF60, GAP43, IFI44L, HMGCS2, TESC, EDN3, PTPRZ1, ALOX5AP,
ATP1A2, AQP3, CEACAM6, LCP1, CHI3L1, CDH3, TNFSF10, NFIB, PLP1, ID4, PODXL, AQP1, TCN1, TIMP4, RBM34, LITAF, BMP7, KDM5D, CNR1, DLST, ABCG2, GALNT7, TGM2, SPRED2, LRRN3,
FAR2, LAPTM5, MAP7, SRC, PADI2, HCRT, PIP, NRCAM, PDLIM1, APOD, HP, MS4A3, FMO2, TRIM9, ZFP36L2, CXCL5, TRMT2B, MMP7, KRT20, ST3GAL5, AKAP8, MT1M, SCRG1, HIP1, SOX11,
KRT7, TNIK, SPRY2, NTRK2, CYP4B1, CD163, DACH1, FXYD5, TMEM255A, HOPX, ADAT1, KCNJ16, SPOCK2, GFAP, PMP2, HPGD, CES1, EIF1AY, SOX9, LRIG1, SORBS1, AZGP1, TLE4, PHACTR4, DCHS1,
BAX, PNMA2, ARHGDIB, GRIA2, PLCB4, SLC16A4, CARMIL1, PTCH1, QKI, A2M, NPIPB3, TGFBR2, WASHC4, TAGLN2, DHTKD1, PCYOX1, MPO, MAP2K6, EEF1D, SCGB1A1, SALL1, CCND2, MGLL, EEF1A2, RGCC,
KCNMB1, INAVA, SLC12A2, CX3CL1, NAV2, USP14, CHD7, SNX7, COL9A3, RFC2, ABCC3, LRP4, COPA, MYH11, TENM1, TNNC1, SOX10, IFIT1, ACP6, COL4A6, SRSF5, PDE8B, TARBP1, SLC2A5, S100B,
CYP2J2, PDE4B, ANO1, GATM, OXTR, MYO5C, NDRG4, CLC, GLOD4, RAB11FIP1, TACSTD2, LEPR, ZNF22, PDZK1IP1, SCGB2A2, CRK, SLPI, ZNF652, SORL1, AQP4, PRUNE2, FTO, SCD, PRKCA, PRTN3,
CYC1, IRS2, GNA13, F3, DUOX2, PSMD5, VSIG4, PIK3R1, AGT, CUX1, NDUFS2, DDX3Y, ACTC1, MTF2, UBXN7, CYP24A1, PCDH9, ITGA6, HAUS4, MPHOSPH8, MYLK, CEACAM5, REEP1, HERC6, PTHLH,
OAS3, OLFM4, PTN, ORAI2, PPP2R2B, HTN1, ACSL6, JADE1, FCGBP, LIPG, TP63, ZBTB16, PRG2, HBB, SLCO1B3, SRSF1, OAS2, ZNF91, TKTL1, YWHAB, SEMA6A, ANOS1, CHRM3, ACKR1, CA3,
KCNN3, ATP1B2, TARP, HAVCR1, CORO1A, PRPF4, HMGB1, FOXE1, KCTD14, DNAJC7, MAOB, PAK1, ID1, PRKCQ, MAGT1, NAP1L2, MEOX2, LGALS1, CHRNA5, CD1E, PDE3B, KCNN4, FOXG1, CX3CR1, YTHDF1

Gene set: NECTIN4
Link: https://ncbi.nlm.nih.gov/gene/81607
